Organism: Homo sapiens
Source: Harmonizome dataset LINCS L1000 CMAP Chemical Perturbation Consensus Signatures
Set type: small molecule perturbation
Association: gene-small molecule associations by differential expression of gene following small molecule perturbation
Measurement: gene expression by L1000 assay

Increased expression (151):
MTCH2, PPA2, SDHB, NIF3L1, UQCRFS1, MSRA, GINS1, ATP5MC3, PTPRO, COXFA4, SDHC, RAD51C, NFU1, CDKAL1, PSMA2, RBMX, RNASE1, FBXO9, CYRIB, MAT2B, CAPN3, HDAC2, PSMB1, POP4, RMI1,
CDKN3, MMADHC, ARPC5, PSMD14, SLC25A24, MAD2L1, GMNN, CCR5, RBM3, KIF25, DYNLT1, PSRC1, RPA2, RWDD1, CAPZA2, TMEM14B, TMX1, SPDL1, VTI1B, MRPL11, NME8, GINS2, MOB1A, PDLIM1, LARP7,
COA1, MRS2, PFDN4, ACOT13, ACTA2, ILK, FOLR2, METTL8, NEFH, RANBP1, NDUFS3, ATP5PB, NDUFV2, PSMD7, UBE2V2, MRPL35, DCLRE1A, COQ3, SNRPG, SMC2, MIR124-1HG, COPS4, PRKD3, AOC1, TDP1,
HMGB3, KLHL23, PSMC6, LYRM9, PSMB6, PSMD6, NELFCD, DNAJC15, TRAPPC2L, ADGRA3, CXCR6, KIF18B, BIRC5, PRKAG1, METTL5, VBP1, ASPM, CUL1, OTULINL, ORC3, ITGAE, GEMIN2, LSM3, NRAS, NIPSNAP2,
HDDC2, PSMB7, PADI1, INE1, NDUFS4, SELENOP, RPL26L1, ZBED5, PRKRA, EXOSC9, CDKN2AIP, KANK2, CXCR3, NAE1, RPA3, FKBP3, ESPL1, ADRB3, VENTX, PDCD2, MAIP1, VSIG4, CCNH, PRIM1, RAD54B,
ERCC8, DDX52, ATP5F1A, C11orf58, POLE3, ELK4, DPY19L1P1, DYRK4, ATP5PO, CCR1, TMBIM4, DEK, MGST3, PDHB, KPNA3, USP14, MS4A6A, PSMB2, LAMTOR5, PTMA, GCA, PSMA1, TMEM70, NUP107, PSMC1,
APOBEC3C

Decreased expression (173):
TRIB3, SLC38A1, HYOU1, PPP1R15A, FICD, TXNRD1, XBP1, PLXNA2, LONP1, HMGCS1, BAG3, SPRED2, CDK5RAP3, BRD2, TULP3, ARF1, TCHH, SLC43A3, PAPSS2, JMJD6, UGDH, MLF2, TRIM8, ATP2B1, USP4,
NMNAT2, CSNK1E, ICAM2, INTS11, FOSL1, SEL1L, P3H1, CD79A, PDIA5, ATF4, FOSL2, RBCK1, CRELD2, TLE1, PTPRE, STRN4, NR4A1, ATG101, PRKD2, TNFRSF10B, PANX1, ARHGEF2, SPRY1, ZNF263, PDPK1,
PLEKHM1, ITSN2, KATNB1, NRIP1, PRMT2IP, FOXO3, YARS1, GOT1, DDIT4, MANF, HERPUD1, NOL3, SH2B3, HSPA5, GMPPA, ATG13, IRF7, LIPG, RRP12, ZMIZ1, TMCC1, CD93, DDX10, FBXL14, HSP90B1,
WBP2, MBNL2, MICAL1, ELMO1, SLC38A7, TSC22D3, ASNS, FAM110B, KDM6B, PLAUR, ANK3, LRRFIP1, CELF2, PWWP3A, CD55, SHMT2, NGFR, NOP2, UPP1, GRB10, CBLB, TIE1, EDEM1, TNFAIP3, PPIB,
TACC2, SMOX, HSPA6, WDR45, LCK, TIMM44, ZNF668, RABEP2, JMJD1C, DUSP5, SDF2L1, CDR2, DGKD, MKNK2, BMP2, ANKRD11, MAPK8IP3, NPTX2, DDX49, INPP5K, DNAJB2, BTG1, SH3BGRL3, PLOD3, HMBOX1,
HBEGF, KLF13, BAZ2A, CBX4, LSS, SPSB3, CDIPT, ABL2, AP3D1, FAM30A, RGS16, LTBR, AACS, POMGNT1, NPIPA1, ZNF473, MZB1, TIAM1, IER5, ZNF444, PNPLA3, CAPN6, MAP3K13, PPCDC, CNOT3,
DAP, NUMB, SPOCK2, PGF, DHCR7, DNAJB1, FKBP11, SHFL, TM9SF3, CRYBG1, WARS1, TOM1, SLC75A1, KDM5A, DNM1L, SGMS1, IL1RAPL1, VPS37B, KRT2, KCTD13, SEC61A1, PYCR1, SH2B1

Gene list: BRD-K43684831
